Gene set: LJP005 BT20 3H-pelitinib-0.37
Species: Homo sapiens
Database: Enrichr library LINCS L1000 Chem Pert
Set type: genes differentially expressed after treatment with a drug or compound
Resource: https://clue.io/

Up-regulated or higher (15):
- A2M (alpha-2-macroglobulin)
- ABAT (4-aminobutyrate aminotransferase)
- ANK2 (ankyrin 2)
- ARID5B (AT-rich interaction domain 5B)
- CAP2 (cyclase associated actin cytoskeleton regulatory protein 2)
- CREB3L2 (cAMP responsive element binding protein 3 like 2)
- CRYAB (crystallin alpha B)
- DDX42 (DEAD-box helicase 42)
- DEFB1 (defensin beta 1)
- DES (desmin)
- GPX3 (glutathione peroxidase 3)
- MGAM (maltase-glucoamylase)
- MT1F (metallothionein 1F)
- PTGDS (prostaglandin D2 synthase)
- SCRG1 (stimulator of chondrogenesis 1)

Down-regulated or lower (17):
PIP, CRABP2, GNAI1, LIPG, VLDLR, SPP1, GATA6, TDO2, IER3, CD44, RBPMS, PHLDA2, HAS2, COMP, DUSP4, GATA3, ECM1
